DOT1L DELETION MOUSE GSE25911 CREEDSID GENE 453 UP
Mus musculus (genes given as human orthologs), ChEA3 benchmark signatures

Content: genes that go up after a single transcription factor is knocked out, knocked down or overexpressed (GEO study)

Genes (253):
ARL6IP4, PGLYRP1, PSAP, RPL39, RPS28, EEF1B2, CSF2RBP1, F10, NDUFA1, TOMM22, DNAAF4, TMBIM6, ALDOA, TIMM23, SCP2, LDHA, NCF4, PARL, COX4I1, RTCB, RPL12, THBS1, MCL1, RPL26, HSP90B1,
UBC, SLC16A3, AKR1A1, SLC39A7, COX5A, RPL4, MAGOH, MSN, RPS8, RPS2, ERP29, RANBP1, RPL13, RPS5, ACTB, TFEC, HSPD1, FAM107B, RPL8, DSTN, RAP1B, UQCRH, ATP6V0C, PLAC8, SLC2A1,
ARPC2, RPL6, MYL12A, MSRB1, C1QBP, ELANE, HSP90AB1, SNX17, IFITM3, SLPI, GSTP1, SNRPE, RPS15, CLEC4D, PPIB, MCEMP1, CTSS, PFN1, CST3, TMEM165, CEBPA, P4HB, TPT1, PRDX3, RPL13A,
ACTG1, HIF1A, MT2A, CIAO2A, TOMM5, YBX3, LGALS3, MANF, HSP90AA1, PABPC1, SLC7A5, PARK7, FXYD5, IGFBP4, SERPINE2, SAR1B, NDUFB3, ANXA5, NCF2, CTSL, TMEM234, ACTR3, SPINT1, CDC42, DBI,
GPX1, CKS2, SERF2, MRFAP1, SH3BGRL, MPO, NFE2, SLC3A2, TUBA4A, HSPA5, HNRNPA2B1, PDCD6, ERH, RPL7A, CSNK2B, TSLIG3B, APEX1, PSMB5, CDKN1A, ANP32B, S100A11, MPEG1, LILRB4, PFDN4, CTSG,
MYC, EVI2B, PHPT1, ANXA3, SLC25A4, VIM, ODC1, SEM1, GDA, RDX, RPL3, LGALS1, TGM2, NUCLEOLIN, C3, ELOB, EEF1A1, CAPZA2, CCNG1, M6PR, PGAM1, TDG, LTF, RPS27A, PSMB4,
HNRNPA0, PSMA2, CACYBP, PET100, MGST2, CAMP, MS4A3, PGD, RPL35, UBE2E1, ITGB2, MRPS18C, GNL3, HP, OLFM4, YWHAZ, TUBA1A, RPL10, RPL10A, ALAS1, EIF3G, RPS18, RPS10, SELENOP, IGSF6,
RPL7, TMSB4X, ATP5MC3, DDIT4, ARHGDIB, PCBP1, XBP1, H1-2, PRDX5, SLC25A5, TMA7, DDX5, FAU, PSMA5, H2BC4, ATP5PB, PGK1, PIGQ, GNAI2, PSMB7, PPIA, LCN2, CD300LF, ALOX5AP, COX7A2,
RPL5, RHOB, RPL22L1, LAMP1, ATP6V1A, FTH1, UBA52, ITM2B, HSPE1, SLC35E2A, IDI1, HPRT1, PRTN3, TIMM13, NHSL2, RPL18A, EMILIN2, UQCRB, NDUFB10, SRP19, GPX4, RPS14, PTMA, FCGR3A, GABARAP,
CITED2, FABP5, SEC61B, RPL19, HEXA, SSR2, S100A9, FCGR2B, MAP1LC3B, CSF1R, MALAT1, GFI1, GUSB, PSME1, BUD31, EHD4, NEDD8, SRGN, POMP, GPX3, DCAF13, NDUFV3, EIF3F, ELOVL5, RPS4X,
ATP5PF, RNF44, H3-3A
